# QDPR

Organism: Homo sapiens
Source: Harmonizome dataset CM4AI KOLF21J CRISPRi Gene Perturbation Atlas
Set type: gene perturbation
Association: gene-gene perturbation associations by differential expression of gene A following perturbation of gene B
Measurement: gene expression by RNA-seq

quinoid dihydropteridine reductase. This gene encodes the enzyme dihydropteridine reductase, which catalyzes the NADH-mediated reduction of quinonoid dihydrobiopterin. This enzyme is an essential component of the pterin-dependent aromatic amino acid hydroxylating systems. Mutations in this gene resulting in QDPR deficiency include aberrant splicing, amino acid substitutions, insertions, or premature terminations. Dihydropteridine reductase deficiency presents as atypical phenylketonuria due to insufficient production of biopterin, a cofactor for phenylalanine hydroxylase. [provided by RefSeq, Jul 2008] (NCBI Entrez Gene Database, 5860)

Increased expression (290):
CHRND, BSX, VSTM4, DNAJC28, RIPPLY2, RGPD6, VSIG1, CYP2B6, HYPK, C11orf87, ERVFRD-1, PALM, CD52, MAGEA4, ADGRA1, SLC35D3, CLEC4G, HSD17B8, SNX31, RAC2, FAT2, RTP1, CD53, TM4SF19, FGF5,
GAD1, CDHR4, DNAH8, CORT, CASP9, DUSP10, UPP2, MUC1, MAGEA3, UPB1, LEP, SPAM1, ZNF492, LRRC8E, IZUMO3, CYSRT1, LRRTM2, RNASEL, SPDEF, CCDC83, SHC2, CFAP53, PRR22, MOGAT3, MPP4,
PTK6, CSNK2A3, B3GNT9, ATOH7, ETV7, KCNU1, RGPD4, C1orf146, GSTT2, KCNJ4, SSTR3, CIITA, CA6, PRDM1, PTGER4, USP50, HES6, CPNE8-AS1, FMO2, C20orf202, MUSTN1, MYZAP, ACSL5, SPMIP2, IGSF22,
PROC, PROZ, BST1, CSF1, CXCL13, ADPRHL1, FDXACB1, SMIM45, CLTRN, MUCL3, CFAP299, HJV, GPRASP3, CCN6, DNAI7, H2AZ1, PHF24, GNGT2, NPIPB8, GDF6, MAP1LC3C, PRB2, PCDHA1, COX7A1, IZUMO1,
DNAI1, GPR34, ECT2L, TSSK4, GPR75, LURAP1L, CCDC17, C4orf17, NXPE1, GPR83, LRRC72, TAS1R1, SAMD14, PGA5, CACNG2, SH3TC2, AWAT2, TACSTD2, C3orf80, PPP4C, UCN, CCDC158, PKHD1L1, GLOD5, DCLK3,
ZNF540, ABI3, MEIS2, KLHDC1, POU4F1, GSC2, DPRX, AQP7, KCNS1, LRRC43, GNA15, IGFBP3, OR56A3, PCSK4, EDN1, EXTL1, CDC20B, HSD17B13, CALY, F2RL2, COL17A1, IDI2, SYNGR4, P2RX1, FBXO47,
MDGA1, KLK5, NAALADL1, KCNV1, IL11, IL13, OR2F1, HKDC1, PFN4, SLC6A12, CDH26, PSG3, ARG1, CD200R1, TAF7L, AKR7A3, ARL13A, FRMPD2, ITGAM, CHRDL2, STARD5, PTCH2, HLA-DQB2, SLC30A10, CHRM4,
CXorf58, LANCL3, GPR179, AHSG, KCNH3, AMN, PADI1, MFSD6L, DOC2B, EBF3, EBF2, GRM6, TMPRSS15, PACRG, R3HDML, TSPAN32, MPZL2, APEX1, SH2D5, TEF, CPA6, NPY5R, KIFC2, FAM194C, MUC3A,
GCLM, RPL21, GALNT6, SAP18, PEBP1, PABIR1, H3-3A, PJVK, RADIL, TMC6, PSMB3, SENP5, CREG1, NGDN, NKRF, NFKB2, MYL7, TMT1B, MYH3, HLA-DOB, ZNF276, CYB5A, MYT1L, ABCA2, ADD3,
C1QL1, SCART1, NPY, DNAJC25, CRIP2, CAPN12, ACP1, AGO2, ALCAM, PLAGL2, NKAIN4, TFB2M, CCNK, NPEPPS, CBS, ARRB2, ARSK, FMN2, SWT1, TXNRD1, SEC14L6, EEF1AKMT3, BATF2, RASSF5, CPT1B,
UNC5A, CEL, VPS18, RPS21, MAL2, RPL18, TMED9, PAPSS1, GPR160, ANK1, PTER, ATP5F1D, RPL10, PAPLN, RBM8A, PKDCC, LURAP1, RPL10A, USP33, B4GALNT4, PITRM1, RPL26, SH3GL3, NDUFA3, EEF1A1,
TMEM35B, KIAA1614, YBX1, DCAF7, COX8A, NIBAN1, RPL5, RPL37A, MUTYH, FBXO38, MYO5C, RPL23, PSMB1, RPS5, SMARCA1

Decreased expression (155):
EMX1, TRIM45, SYBU, IFI27, RNF222, LST1, CCDC81, SLC23A3, GDA, ECE2, SSUH2, KCNK2, SLC12A5, POR, F11, CLPSL1, UPK3A, FBLN5, MID2, SIRT1, GNRH1, PPP1R1C, USF1, ISG20, SUPT6H,
SGMS2, CARD14, EQTN, C19orf38, ZNF624, LOXHD1, FLRT3, GRIN3A, ZNF446, PRSS33, SCN4B, IGF1, PPP1R17, TLCD3B, MPIG6B, GTF2IRD2, NPIPB6, CNR1, CHST2, PEBP4, NAT1, C19orf85, SRR, RNF144A, ZNF428,
HMCN2, MMP14, KPTN, TRIQK, IL4R, NPAS1, COQ6, EEPD1, DIAPH3, ARL6IP4, SLC5A10, CLIP2, PPFIA4, PI4K2B, FAM89B, MACF1, GTSE1, TULP3, SPICP3, SCN11A, SPTLC1, MLLT10, TOM1, ZNG1C, PKD1L3,
LAMB2, USP6, SLC41A3, ZNF410, SLC51A, ATP8B3, STAG3, SMYD5, PPP1R42, FBRS, CSTF2, GABPB2, ANGPT1, PPL, SPOCK1, TBC1D16, ZNF583, SLC10A3, ANGPTL4, FBXW4, ECE1, ATXN7, MROH1, CLPTM1L, SLC27A1,
ZNF775, NOTCH2NLA, SLITRK4, STAC, MSRA, SCG3, SNRNP40, DYNC1LI1, NTF3, SEZ6, POPDC3, RNASEH2A, USP15, PTPN23, NUP58, CNOT11, SORT1, LTN1, EXOC4, PM20D2, ODC1, PIGX, AMN1, GPATCH11, CNTRL,
SIL1, RAPGEF1, ZNF462, TMEM120B, PBX1, CAMKMT, TRIB2, XPC, PNMA1, CUL5, UTP14A, CCDC180, DNAAF10, CTDSP2, GULP1, GPHRB, PHPT1, BDH1, CDC14A, P2RX4, NECAB1, CELSR2, EPDR1, SUSD5, FRRS1L,
GPX8, BDH2, KIAA0825, ZMPSTE24, PEG10
